Gene set: Co-Administration Propionate Protocatechuic Dha-Specific GSE147718 5
Species: Homo sapiens
Database: Enrichr library RNAseq Automatic GEO Signatures Human
Study: GSE147718
Set type: genes differentially expressed between conditions of a GEO RNA-seq study

Up-regulated or higher (250):
DLX2 PDLIM3 PFN1 PAFAH1B3 P2RX5-TAX1BP3 CHCHD4 ZNF256 MYBBP1A LRRC49 ENKD1 ACAD9 LHPP PIH1D2 SLC3A2 GPX2 WDR46 SESN2 ALKBH2 METTL26 C4B ZNF691 MRPL38 IER5L NQO1 MRPL4
SFRP4 CHM SH2D2A SPP1 FSCN1 DAZAP1 NOP2 CREB3L3 AKR1B10 PRIM1 MT-CO2 SIK1 CALR RP3-337H4.6 SARS1 PRPF31 DBNDD1 TBX6 CPLX2 AL513122.1 GADD45GIP1 IMP4 KIF9 ZNF777 CAPN3
ZNF473 MEX3A MON1A SART1 ABCB6 SAPCD1 GJD3 CDH24 RP1-152L7.5 NSUN5 ANTKMT CES1 FAH CNPY4 HSPA1L MYBPHL FBXO2 MRPS2 RABEP1 PANX2 GNAZ DUS1L ATOX1 SDC1 TIMM22
GBP5 AKR1B15 RP11-1280N14.3 DEF6 ABHD5 DDT MYC NDUFB3 CFAP298 PIPSL GGT5 EPN3 TAFAZZIN VTI1B SPRYD7 SLC25A19 CRYBG2 ZFP69B RARRES2 MTCO1P53 ZNG1C BCKDHA HSP90AB3P TEX19 ACADVL
MRPL40 PPM1G RGS3 C12orf43 GPX4 SNAPC2 RRS1 UROS BCL2L12 SENP3 NOTUM NDUFS6 PMP22 BOLA2B CD63 ZBTB9 CBR1 EIF2B3 ZNF185 ZMYND19 FKBP4 NOC4L IQCE NUDT18 CRLF1
EIF3G MRPL12 RANBP1 CPN2 EIF3CL PAK1IP1 TRAF3IP2 H2AC20 THYN1 MTCO2P12 CARD9 PLTP RNASEH2C DDX41 FIBP JDP2 CHCHD10 CD7 ST3GAL4 TIMM13 TRAP1 UNKL ZNF324B SPATC1L FGD1
NAXE CDK4 RPL26 NAA38 THAP3 XRRA1 LPCAT1 TALDO1 RP11-443P15.2 FAM86B1 OSGIN1 QTRT1 SGTA FLOT1 ELMO3 ZNF205 SLC67A1 NHP2 ZNF350 KBTBD8 PRMT1 NOP16 SLX1B C1orf159 RP11-169K16.8
THAP4 SQSTM1 RPL14P1 KNOP1 HAGHL FTH1 NOB1 AGAP14P SH3GL1 PDF KRI1 NCBP2AS2 FRS3 SMN1 RPL36A IGFLR1 DYRK3 STUB1 AC026248.1 HMGA1P1 ALKBH3 RAD51C NPHP1 HBQ1 PSMB8
MRPS34 IKBKG STK33 RRP1 ABCC3 PRR5 UPB1 NME2 UTP4 RRP9 RP11-805F19.4 CCDC124 SRA1 TMEM205 GPC4 SLC25A39 SNX12 AC005943.2 TSKU NTMT1 HMOX2 NOP56 AC002398.9 CHLSN ZNF593
GOLGA6L10 SFXN4 ARHGEF34P ANO10 SLC67A1-AS NICN1 MRTO4 RPS15 NPM3 SNRNP25 TMEM37 NUFIP1 PTMA LY6D IFT70B MRPL41 CPLX1 ZNF184 FDXR WRAP73 OXNAD1 SYPL2 TMEM120A RP11-423H2.1 COX5B

Down-regulated or lower (250):
ABAT, ABCC6P2, AC005336.4, AC068533.7, ACACA, ACBD7, ACLY, ACSBG1, ACSL3, ACSL4, ACSS2, ADGRV1, AP000275.65, APAF1, ARFGAP3, ARFGEF3, ARID5B, ARL2BP, ARPC4-TTLL3, ARRDC4, ATM, B3GNT2, BBOF1, BIVM-ERCC5, BMAL1,
BMS1P1, BSCL2, CCDC157, CCDC180, CCDC200, CCNG2, CDK10, CEMP1, CH17-64J14.4, CHD2, CICP14, CLCN6, CP, CPEB4, CREBL2, CRYBG3, CTD-2287O16.1, CTD-2311M21.2, CTD-2574D22.6, CTTNBP2NL, CUL4B, CYP51A1, CYTH2, DACT3, DENND5B,
DEPP1, DIO1, DNAAF9, DNAJB9, DNLZ, DST, EDEM3, EIF1, ELOVL6, ENC1, ENPP1, ENTPD7, EPC1, ERBB3, ERG28, ESCO1, FADS1, FAM110C, FAM117B, FAM217B, FAM228B, FAXDC2, FBXO8, FDFT1, FDPS,
FDX1, FLVCR1, FNIP2, FOXN3, FRRS1, FST, FTOP1, FZD4, G6PC1, GBE1, GBP4, GDPGP1, GFPT1, GNE, GOLGA3, GTF2H2B, GTF2IP12, GTF2IP4, GTF2IRD2B, GYG2P1, H2AC6, HAP1, HARBI1, HEATR5A, HECA,
HELZ, HMGCR, HMGCS1, HNF4G, HOXD1, HSD17B12, HSD17B7, HSD17B7P2, IDI1, IGFBP1, IL11, IL13RA1, IL1RN, IL21R, KAT2B, KIAA2012, KMT2C, KSR1, LBHD1, LDLR, LINC03124, LPIN1, LRRC37A17P, LSS, MACO1,
MAP1B, MAPK6, MID1IP1, MINDY2, MISO1, MPP7, MPZL3, MSMO1, MTFMT, MYO5C, N4BP2, NCOA2, NCOA4, NCOA7, NEU1, NIPSNAP3A, NPC1, NPC1L1, NPPA, NT5DC3, ODF2L, P2RY8, PANK1, PANK3, PATJ,
PCDHGB2, PDPK1, PFKFB2, PGM3, PIWIL2, PJA2, PLEKHA8P1, PODXL, PPP1R3C, PPP2R2C, PRMT9, PTPN14, RAB3B, RAB5B, RALGAPA1, RDH11, REC8, RNF169, RNF2P1, RP11-2C24.9, RP11-313P13.4, RP11-345P4.6, RP11-407N17.3, RP11-419C5.2, RP11-552F3.12,
RP11-644F5.10, RP4-635E18.9, RP5-864K19.6, RP5-966M1.6, RPL7AP34, RUFY2, SAYSD1, SC5D, SCD, SCNN1A, SEC24D, SENP3-EIF4A1, SESN3, SHLD2P3, SLC35E2A, SLC38A11, SLC60A2, SLCO4C1, SMDT1, SMPDL3A, SNX33, SPAG9, SPRED2, SQLE, SREBF1,
SSR3, STARD4, STAT2, STXBP5, SVBP, TAB3, TANK, TBC1D17, TFDP2, TIMM10B, TIMM17A, TLE4, TMED6, TMEM135, TMEM181, TMEM39A, TMEM41B, TMPPE, TNFRSF10B, TNFRSF10D, TP53INP2, TRIM16, TRIM52, TRIO, TSPYL2,
TTBK2, TTPA, TUBA1A, TUT7, TXNIP, USP13, WASH5P, WDFY3, YPEL2, ZBED6, ZBTB1, ZBTB20, ZIM2, ZNF101, ZNF471, ZNF594, ZNF623, ZNF670, ZNF682, ZNF713, ZNF714, ZNF75A, ZNF776, ZNF789, ZNF815P
